Organism: Saccharomyces cerevisiae
Source: BioGRID ORCS
Library: Yeast Editing Library (Kruglyak, 2022) (Cytosine Base Editing-Mediated Gene Perturbation, perturbation, BE3)
Format: Pool, phenotype screen
Genes scored: 4512
Analysis: Log2 Fold Change (L2FC)
Hit criterion: Score.2 (q-Value) < 0.05
Study: Schubert OT (2022), PMID 36326816

Hits (177):
- YDR341C: Log2FC -2.09
- DBP9: Log2FC -1.97
- DHR2: Log2FC -1.94
- RTP1: Log2FC -1.93
- TRM5: Log2FC -1.86
- RPA49: Log2FC -1.86
- RRB1: Log2FC -1.85
- SUA5: Log2FC -1.84
- DBP7: Log2FC -1.82
- ARB1: Log2FC -1.79
- BUD23: Log2FC -1.74
- CYS4: Log2FC -1.7
- TRL1: Log2FC -1.69
- NHP2: Log2FC -1.68
- SEN15: Log2FC -1.66
- RCL1 (rRNA-processing endoribonuclease): Log2FC -1.64
- HCA4: Log2FC -1.61
- POP1: Log2FC -1.61
- SOF1: Log2FC -1.59
- FAL1: Log2FC -1.58
- DRS1: Log2FC -1.58
- POP7: Log2FC -1.53
- DBP8: Log2FC -1.53
- GCR1: Log2FC -1.53
- TAD3: Log2FC -1.52
- ECM16: Log2FC -1.52
- DBP6: Log2FC -1.52
- TIF5: Log2FC -1.5
- RPA135: Log2FC -1.49
- NFS1: Log2FC -1.48
- PRP4: Log2FC -1.48
- NMT1 (glycylpeptide N-tetradecanoyltransferase NMT1): Log2FC -1.46
- FUN12: Log2FC -1.43
- YLR140W: Log2FC -1.41
- YPR142C: Log2FC -1.41
- IWR1: Log2FC -1.4
- SCH9: Log2FC -1.39
- DBP2: Log2FC -1.38
- VAS1: Log2FC -1.37
- KRI1: Log2FC -1.37
- RIA1: Log2FC -1.35
- CHS1: Log2FC -1.35
- RPL10: Log2FC -1.34
- RVB2 (RuvB family ATP-dependent DNA helicase reptin): Log2FC -1.32
- PRP28: Log2FC -1.29
- REB1: Log2FC -1.27
- MES1: Log2FC -1.27
- ADO1: Log2FC -1.25
- PRP43: Log2FC -1.24
- MAP1: Log2FC -1.24
- DBP3: Log2FC -1.23
- PXR1: Log2FC -1.22
- ALA1 (alanine--tRNA ligase): Log2FC -1.22
- HTS1: Log2FC -1.21
- ILS1 (isoleucine--tRNA ligase ILS1): Log2FC -1.2
- THS1: Log2FC -1.2
- RET1: Log2FC -1.2
- TFC1: Log2FC -1.19
- LCB2: Log2FC -1.19
- MAS2: Log2FC -1.19
- ILV2: Log2FC -1.18
- BUD32: Log2FC -1.17
- KRR1: Log2FC -1.16
- ILV3: Log2FC -1.15
- GCD1: Log2FC -1.15
- TFC6 (transcription factor TFIIIC subunit TFC6): Log2FC -1.14
- STT4: Log2FC -1.14
- FPR1: Log2FC -1.13
- CRS1: Log2FC -1.13
- TRR1: Log2FC -1.11
- RSA4: Log2FC -1.09
- CAB2: Log2FC -1.08
- GCD7: Log2FC -1.08
- TOR2: Log2FC -1.05
- PTR3: Log2FC -1.04
- HSP60: Log2FC -1.03
- SSQ1: Log2FC -1.03
- UBX2: Log2FC -1.03
- MRD1: Log2FC -1.03
- YHR173C: Log2FC -1.01
- RPO31: Log2FC -1.01
- PWP1: Log2FC -1
- SNF6: Log2FC -0.99
- NOG2: Log2FC -0.99
- POL5: Log2FC -0.98
- GCD14: Log2FC -0.93
- DIM1: Log2FC -0.92
- RPC40: Log2FC -0.92
- RPP1: Log2FC -0.91
- TIF34: Log2FC -0.91
- YBR190W: Log2FC -0.89
- RRP3: Log2FC -0.89
- ERG12: Log2FC -0.89
- NOP1: Log2FC -0.88
- UTP4: Log2FC -0.88
- HAS1: Log2FC -0.88
- RPL3: Log2FC -0.88
- RIB4: Log2FC -0.87
- REI1: Log2FC -0.86
- DIP2: Log2FC -0.86
- RPS7B: Log2FC -0.86
- RAP1: Log2FC -0.86
- NOP4: Log2FC -0.85
- TRM112: Log2FC -0.84
- MET18: Log2FC -0.83
- RRN11 (Rrn11p): Log2FC -0.83
- WRS1: Log2FC -0.83
- TFC3 (transcription factor TFIIIC subunit TFC3): Log2FC -0.82
- PCM1: Log2FC -0.81
- RPB5: Log2FC -0.8
- JJJ1: Log2FC -0.8
- CDC60: Log2FC -0.8
- SQT1: Log2FC -0.79
- AMD1: Log2FC -0.79
- SPP2: Log2FC -0.79
- PLC1: Log2FC -0.79
- ULP1: Log2FC -0.78
- DBP10: Log2FC -0.77
- DYS1: Log2FC -0.77
- RIX7: Log2FC -0.77
- FCP1: Log2FC -0.77
- LCB1: Log2FC -0.77
- LSG1: Log2FC -0.76
- NAN1: Log2FC -0.76
- TYS1: Log2FC -0.75
- NIP1: Log2FC -0.75
- YNL198C: Log2FC -0.74
- RRS1: Log2FC -0.74
- NEW1: Log2FC -0.74
- PRS1: Log2FC -0.73
- UTP15: Log2FC -0.73
- ASA1: Log2FC -0.73
- KRS1: Log2FC -0.71
- PRP8: Log2FC -0.67
- RRP12: Log2FC -0.67
- SEN34: Log2FC -0.66
- NOP7: Log2FC -0.66
- BCK1: Log2FC -0.66
- ERB1: Log2FC -0.66
- SSY1: Log2FC -0.65
- ERG25: Log2FC -0.65
- AVO1 (Avo1p): Log2FC -0.65
- NAR1: Log2FC -0.64
- INO80: Log2FC -0.6
- SMD1: Log2FC -0.58
- ELP4: Log2FC -0.53
- VMR1: Log2FC -0.52
- ARP1: Log2FC -0.52
- URA2: Log2FC -0.51
- SRB5: Log2FC -0.48
- NAM2: Log2FC 0.44
- GBP2 (single-stranded telomeric DNA-binding/mRNA-binding protein): Log2FC 0.48
- BMH2: Log2FC 0.5
- NRD1: Log2FC 0.52
- MGE1: Log2FC 0.53
- MCD4: Log2FC 0.54
- RPB2: Log2FC 0.55
- EGT2: Log2FC 0.64
- PGK1: Log2FC 0.66
- PRE7: Log2FC 0.68
- HEM3 (hydroxymethylbilane synthase): Log2FC 0.69
- IES3: Log2FC 0.69
- IRA2: Log2FC 0.72
- RSM7: Log2FC 0.75
- DOA1: Log2FC 0.75
- IRA1: Log2FC 0.76
- SIT4: Log2FC 0.8
- GPM1: Log2FC 0.8
- TPI1: Log2FC 0.85
- RRP4: Log2FC 0.89
- CDC19 (pyruvate kinase CDC19): Log2FC 0.9
- URA7: Log2FC 0.97
- FBA1: Log2FC 1.05
- ADK1: Log2FC 1.07
- ADH1: Log2FC 1.09
- QNS1 (glutamine-dependent NAD(+) synthetase): Log2FC 1.17
- SAP155: Log2FC 1.19

Screen: Increased/decreased protein abundance (ENO2 (YHR174W)) in BY4741
Authors screened for genes whose perturbation by a cytosine base editor resulted in modified abundance of a GFP tagged reporter protein (Eno2 (YHR174W))|Authors used FACS to isolate cell populations which very high or very low GFP.|Genes with a significant  negative logfold change show high abundance in low GFP populations compared to high GFP populations suggesting perturbation of the gene results in decreased abundance of the tagged gene.|Genes with a signigicant positive logfold change show high abundance in high GFP populations compared to low GFP populations suggesting perturbation of the hit gene results in increased abundance of the  tagged gene.
Cells: BY4741 (Saccharomyces cerevisiae)
Setup: Timecourse, 9 Hours
Phenotype: protein/peptide accumulation
